Organism: Homo sapiens
Source: Enrichr library LINCS L1000 Chem Pert
Set type: genes differentially expressed after treatment with a drug or compound
Resource: https://clue.io/

Up-regulated or higher (60):
AFM, AIMP2, AKT3, ALDH4A1, ALG6, APOC1, ARHGAP33, ARHGAP35, ARHGEF3, ARID1A, ARID3B, ARID5B, ASB4, ASMT, ATF4, ATP2B1, ATRX, BABAM2, BHLHE40, BTF3, BTF3P11, CASP10, CASP6, CCDC85B, CCHCR1,
CD4, CD80, CREB1, CSTF2, DCTN5, DNAJC9, DSP, DUX1, EHD1, EN1, FZR1, GABBR2, GLP2R, GNAI3, H2BC21, HEMK1, HLF, HOMER2, IDH1, IDH2, ITGB4, KLF3-AS1, MBNL2, MISP, NIPSNAP1,
NMT1, NNT, NOS3, NOTCH1, PCM1, PPFIBP2, PPP1R17, RASGRF1, TATDN2, TRIM13

Down-regulated or lower (59):
ZSCAN2 TBC1D1 BCLAF1 COX5B TRAM2 TAF6 H2AC6 FGA HUS1 HUNK AAK1 DTX2 PIGB CALU CCNK FAM131B KLK13 GUCY1A2 ANKLE2 ALOX12 ALX3 CHRNA4 ADGRE3 AASS FERMT2
SYNRG SH3BP5 CCL4 ALOX12B XBP1 ATP8B4 SLC19A4P RADX ENPP1 CDC14B COPS7B HLA-DRA TMEM230 CCDC92 IGFALS TSPAN4 ANKRA2 PIP4K2A HSPG2 GABPB1 EPHA3 ATP6V1D NOP14-AS1 NPAS2 FAM120A
APMAP AGL IPO7 C11orf71 ITGB3BP BBIP1 CPA2 ABHD6 KCNQ2

Set: CPC011 A549 24H-mevastatin-10.0
